Organism: Homo sapiens
Source: Enrichr library Sciplex Drug Perturbation Signatures 2025
Set type: genes differentially expressed after treatment with a drug or compound
Resource: https://jaspar.elixir.no/

Up-regulated or higher (497):
AAK1, ABCA5, ABCC1, ABCF2, ABL1, ACTG1, ACTN1, ADGRV1, AGAP1, AHCYL1, AHCYL2, AKAP9, ALCAM, ALG8, ALKBH1, AMZ1, ANKRD11, ANKRD12, AOPEP, AP1G1, AP1S1, APPBP2, ARF1, ARHGAP18, ARMC9,
ARPC5, ARTN, ASF1B, ASTN2, ATG7, ATG9A, ATP5F1A, ATP5F1C, ATP5F1E, ATP8B2, ATP9A, ATRN, ATRNL1, ATXN7, BCAP31, BCAS2, BCAS4, BCL9L, BRCA2, BRD10, BRD3, BRD4, BRWD1, BSG, CALU,
CBX5, CCND1, CCT5, CD47, CDKN1B, CDPF1, CDV3, CENPE, CEP350, CERT1, CFAP44, CHD4, CHD8, CHD9, CLDN3, CLPTM1, CLTB, COL12A1, COX6B1, CPA6, CPNE3, CPSF1, CPSF7, CPT1A, CRCP,
CREBBP, CSDE1, CSE1L, CTCF, CTNNA3, CTNS, CUTA, CXXC5, DAND5, DBNDD1, DCAF5, DCAF7, DCAKD, DCDC2, DDX3X, DDX46, DDX6, DENND4C, DGKH, DHTKD1, DICER1, DIS3L2, DLG1, DMXL2, DNAJC13,
DNAJC5, DNM2, DNMBP, DOCK1, DOCK7, DSPP, DSTN, DTNA, DUSP18, EIF2AK2, EIF3A, EIF3B, EIF4G1, EIF4G3, ELF3, ELOVL2, ELOVL6, EML5, EMP2, ENO1, ENOPH1, ENOX2, EPS15, EPS8, ERBB4,
ERCC6L2, ESR1, ESYT2, FAM13B, FASN, FAU, FBL, FDFT1, FGD4, FKBP4, FLNB, FMN1, FOXP1, FRS2, FTL, G3BP1, GABPB1, GAK, GALNTL6, GAPDH, GART, GATA3, GDE1, GFOD2, GFUS,
GHITM, GLCCI1, GLUL, GMPS, GNPDA1, GOLPH3, GPATCH2, GPATCH4, GPD2, GPHRA, GPRC5A, GRB2, GSK3B, GSKIP, GSPT1, GTF2I, GTF3C4, H2BC8, HADHB, HCFC1, HDGF, HDLBP, HEATR1, HEBP2, HIP1,
HLCS, HNRNPAB, HNRNPUL1, HRNR, HSP90AA1, HSP90AB1, HSPA8, HSPB1, HYOU1, IDH2, ILF3, ILRUN, INPP4B, IRAK1, ISG20L2, ITCH, JAK1, JPT1, JTB, KANSL1, KCMF1, KCTD20, KDM5A, KDM6A, KHDRBS1,
KIF2A, KLC1, KLHDC10, KMT2A, KPNA2, KPNA3, KPNA4, KPNA6, KPNB1, KRT18, KRT19, KRT8, KSR2, LAPTM4B, LARP1, LARP4, LATS2, LDAF1, LEO1, LGALS12, LGALS3, LIN54, LMNA, LOC112694756, LONRF2,
LRBA, LRCH3, LRP11, LRP12, LRP1B, LRRFIP1, LSG1, LUC7L3, LYPLA1, MACROD2, MANBA, MAP3K20, MAPKAP1, MARK2, MARVELD3, MAST4, MAU2, MBTPS1, MCC, MCCC2, MDGA2, MECP2, MGP, MINDY2, MIS18BP1,
MPP2, MRPL13, MRPL14, MRRF, MRTFA, MYBL2, MZT2A, NAT8, NCKAP1, NDUFS5, NELFCD, NFIB, NGLY1, NHP2, NIN, NINJ1, NMD3, NME6, NOL10, NPLOC4, NPNT, NQO2, NR2F2, NRDC, NRG3,
NSD1, NT5C2, NUCKS1, NUDCD3, NUP153, NUP210L, NXNL2, OAZ1, OGDH, OSBPL8, PARD3B, PARD6B, PCNX1, PCYT1A, PDS5A, PDS5B, PDZRN3, PFN1, PHACTR2, PIK3CB, PKM, PKP4, PLA2G12A, PLCB1, PLCG1,
PNISR, POGZ, POLA2, POLK, POLR1A, PPIB, PPM1G, PPP1CA, PPP1R21, PRELID1, PREX1, PRIM2, PRLR, PRR11, PRRC2C, PSIP1, PSMB5, PSMD4, PTBP3, PTP4A2, PTPN1, PTPN13, PTPRA, R3HDM2, RAB11FIP3,
RAB3GAP1, RABGAP1, RABL6, RALA, RAMP3, RASGRP1, RB1CC1, RBM33, RBM6, RERE, RFX3, RFX5, RHBDD1, RHOA, RHOBTB3, RHOD, RMND1, RNF114, RNF38, ROCK1, ROCK2, RPL14, RPL27A, RPL7A, RPL7L1,
RPLP0, RPS2, RRBP1, RSF1, RSL1D1, RSRC1, RTF1, RUFY2, SACK1H, SAMD1, SBNO1, SCAF1, SCAMP1, SCARB1, SCCPDH, SDC4, SEC61A1, SELENBP1, SENP5, SERBP1, SET, SETD1B, SETD2, SETD3, SETX,
SF3B3, SFSWAP, SGMS1, SHB, SLC25A13, SLC25A25, SLC27A4, SLC2A1, SLC38A2, SLC3A2, SLC7A5, SMAD3, SMG1, SMURF2, SMYD3, SNRNP70, SNRPB, SNX24, SNX29, SNX4, SNX6, SOCS4, SP3, SPAG9, SPATS2,
SPECC1, SPG11, SPIRE1, SPOPL, SPSB1, SPTY2D1, SREBF1, SREK1IP1, SRGAP1, SRP72, SRRM2, SRSF3, SSBP1, STARD10, STK38, STX12, STXBP4, SUMF1, SUMO2, SYPL1, SYTL2, TAF7, TAOK1, TBC1D5, TBX2,
TCF3, TENT2, TERF2, TFAP2C, TFRC, THRB, THSD4, TKT, TLK1, TMBIM6, TMEM131, TMEM192, TMEM64, TNRC18, TOB1, TOM1L2, TOPBP1, TPBG, TPD52L1, TPM3, TPST1, TRA2A, TRAPPC12, TRIO, TTC17,
TTF2, TUBD1, TUT7, TXNRD2, UBA5, UBE2B, UBE2R2, UBL4A, UBP1, UBR3, UGCG, UGDH, USP15, USP32, USP34, VAV3, VCP, VEZF1, VGLL4, VPS13C, VPS8, VTA1, WAC, WDR45B, WDR62,
WDR83OS, WNK1, WWC2, WWOX, WWP1, XBP1, XRCC5, YARS1, YES1, YME1L1, YWHAB, YY1, ZC3H7A, ZDHHC12, ZFR, ZMYM4, ZMYND8, ZNF146, ZNF292, ZNF516, ZNF703, ZXDC

Down-regulated or lower (500):
ABHD17C, ABHD2, ACACA, ADAMTS19, ADCY9, AGO3, AGR2, AK1, AKAP13, ALG3, ANAPC5, ANK3, ANKIB1, ANKRD6, ANKS1B, ANO10, APBB2, APEX1, APLP2, ARID3B, ARID4B, ARSG, ASAP1, ASPM, ATAD2,
ATE1, ATP11C, ATP2B4, ATP5MG, ATP6V1G1, ATXN1, ATXN2, ATXN7L1, AVL9, AZIN1, B4GALT1, BASP1, BCAS3, BCL7C, BIRC6, BLTP1, BMP7, BMPR2, BRI3BP, BRIP1, BTBD7, CADM1, CALCR, CALR, CAMSAP2,
CANX, CBR4, CBX4, CCSER1, CCT2, CD63, CDC123, CDK17, CDK8, CDYL2, CELF1, CELSR1, CELSR2, CEP128, CEP83, CFDP1, CHURC1, CKAP5, CLASP1, CLIP1, COBLL1, COL4A5, COPA, COX6C, COX8A,
COXFA4, CPSF6, CREB3L2, CRYBG1, CTBP2, CTNNA1, CUEDC1, CUL3, CYP1B1, DCAF10, DCLK1, DDX1, DDX42, DHX40, DHX57, DIAPH1, DIP2C, DLC1, DNASE1L1, DNMT1, DOCK5, DPH6, DPY19L4, DSCAM, DST,
DSTYK, DTNB, DYNC1H1, DYNC2H1, DYNLL2, E2F3, E2F6, ECD, EEF1A2, EEF2K, EEIG2, EIF1, EIF3G, EIF5, ELAPOR1, ELOVL7, EPC2, EPCAM, EPHA4, EPHA6, EPHB4, EPRS1, ERC1, ERN1, ESRP1,
EVL, FAM120B, FANCA, FANCI, FBXL20, FBXO11, FBXO21, FBXO33, FEZ2, FKTN, FLNA, FNDC3A, FOCAD, FOXN2, FUS, FUT8, GALC, GATAD2A, GFRA1, GID8, GIPC1, GLG1, GLYR1, GMDS, GNAQ,
GNGT1, GOLGA3, GPATCH8, GREB1, GRHL2, H3-3B, HACD2, HAT1, HEATR5B, HECTD1, HEXA, HIBCH, HIF1A, HIVEP3, HMGN1, HNRNPA1, HNRNPC, HPRT1, HS3ST3A1, HSF1, HSPA4, HUWE1, IDE, IFI27, IFI6,
IFITM3, IGF1R, IGFBP5, IMMP2L, ING5, INTS2, IPO11, IPO5, IPO9, IQCN, ISG15, ITGB4, IVD, JARID2, JUP, KCNK6, KCTD3, KDM2A, KDM3B, KIDINS220, KYNU, LAPTM4A, LDLR, LGALS3BP, LMNB2,
LRPPRC, LRRC1, MAGED2, MALRD1, MAP3K3, MAP7, MARCHF6, MARK3, MARK4, MCM3AP, MED13L, MEF2A, MEIS1, MEIS2, MGMT, MIB1, MKI67, MLLT10, MLLT3, MMAB, MORF4L1, MTDH, MUC1, MYH9, MYLIP,
MYO16, MYO19, MYO5A, N4BP2, NAA15, NACA, NALF1, NAP1L1, NAV2, NBAS, NCAM2, NCEH1, NCK1, NCKAP5, NCOA1, NCOA2, NCOA3, NEDD9, NF1, NFATC2IP, NHSL1, NLK, NONO, NOP58, NPAS3,
NPEPPS, NR2C2, NR3C1, NRIP1, NRP1, NT5C3A, NUP155, NUP98, NVL, OGA, OGT, OPA3, PACSIN2, PARD3, PBLD, PBX1, PCDH7, PCDH9, PCED1B, PEDS1, PFKFB3, PFKP, PHACTR4, PHF21A, PHIP,
PHLPP1, PIGT, PITPNC1, PLEKHB2, PLEKHF2, PLPP2, PLXDC2, PODXL, POLR2H, PPA1, PPDPF, PPFIBP1, PPL, PPP1R13B, PPP2R3C, PPP2R5E, PPP3CB, PPP6R3, PPRC1, PRC1, PRKCE, PRPF40A, PRPF40B, PRR12, PRRC2B,
PSEN1, PSMA5, PSMC5, PSMD6, PTK2, PTPRF, PTPRU, PUM1, PXDN, RAB10, RAB22A, RAB31, RAD51B, RANGAP1, RAPH1, RARG, RB1, RBM15, RBM39, RBPMS, RDX, REPS1, RFX7, RGS6, RHOC,
RIMS2, RNF115, RORA, RPL11, RPL12, RPL13A, RPL15, RPL18, RPL23, RPL28, RPL30, RPL31, RPL32, RPL37A, RPL38, RPL39, RPLP1, RPLP2, RPS11, RPS15, RPS19, RPS20, RPS29, RPS3, RPS6,
RPS6KB1, RPS9, RPSA, RSL24D1, RSRP1, RTN3, RTN4, RTN4RL1, RTTN, RYK, S100A10, S100A11, SAP130, SASH1, SCAPER, SCD, SCUBE2, SDK1, SEC11A, SEC16A, SEC31A, SEL1L, SEMA3C, SERINC3, SERINC5,
SERPINA3, SETD5, SETDB1, SGCG, SH3D19, SHLD2, SIDT1, SIN3A, SIPA1L1, SLC16A7, SLC24A3, SLC33A1, SLC35E1, SLC37A1, SLC38A1, SLC39A6, SLC43A2, SLC4A7, SLC6A14, SLC71A2, SLC7A2, SLC9A8, SLX4IP, SMARCA4, SMARCA5,
SMCHD1, SMURF1, SND1, SNW1, SNX5, SOX4, SPTBN1, SPTSSB, SRPK2, ST8SIA4, STARD13, STAT3, STK39, SUCO, SULF2, SULT2B1, SURF4, SYNE2, SYT10, TAF2, TAF3, TANC2, TAPBP, TBC1D32, TBC1D9,
TBL1X, TCERG1, TCF12, TCF20, TCF25, TCF7L2, TEAD1, TENM3, TET2, TET3, TFF1, TGFB2, THADA, THBS1, TIAM1, TIMP1, TLE1, TLK2, TLN2, TMED3, TMEM120B, TMEM135, TMEM150C, TMEM164, TMEM260,
TMEM63A, TMPO, TMPRSS4, TNK2, TOP2A, TPD52, TPM1, TPM4, TPT1, TRAP1, TRIM27, TRIM37, TRPM7, TRPS1, TSC22D1, TTC28, TTLL10, TXN2, UBA52, UBE2E2, UBE2L3, UBE2Q2, UBTF, UHRF2, UQCRH,
USP3, UTRN, VCL, VDAC2, VMP1, VPS13B, VSIG10, VWA8, WASHC4, WASL, WDR59, WWP2, XPO1, XPO6, XPOT, YIPF4, YWHAE, YWHAZ, ZC3H8, ZFP36L1, ZHX2, ZNF148, ZNRF3, ZRANB3, ZSWIM5

Gene set: MCF7 COSTUNOLIDE 100NM 24H
